Gene list: MCF7 CIMETIDINE 1ΜM 24H
Species: Homo sapiens
Database: Enrichr library Sciplex Drug Perturbation Signatures 2025
Set type: genes differentially expressed after treatment with a drug or compound
Resource: https://jaspar.elixir.no/

Up-regulated or higher (500):
HSPB1, SUFU, HSP90AA1, NUCKS1, MCM7, HNRNPUL1, CDC42, PPM1G, PRAG1, DHX30, HMG20A, NIPSNAP1, CALM2, ZKSCAN1, SNED1, U2SURP, ASXL2, RPS23, STRBP, ZMIZ1, SOD1, PCNT, CHD1, RPS3, MSH3,
HSPA5, FZD6, TBCE, MYOF, HNRNPA2B1, CTSD, LSG1, RPL15, HSPD1, MPP2, KDM5B, EIF5AL1, RPL7L1, ATXN3, ARPC3, USP34, CTNNA1, GTF3C1, PRKAR2A, PSMD1, MED13L, ARMH3, CA12, PTMA, AFF1,
SF3B1, STAU1, AQR, AHNAK, ARHGAP21, SET, OPA3, KPNB1, ITGB5, NIFK, CAP1, ACSL3, CCND1, USP48, KMT2C, STC1, PEAK1, ERC2, STRN, AHCTF1, VPS72, GSE1, RPL21, ZCCHC7, SIDT1,
NCOR2, ADGRG6, TEX10, CYRIB, TUBB4B, FOXJ3, FLNA, ARHGAP5, TRAPPC9, HLA-E, UBE3A, PRKCSH, TPM4, YWHAB, KLHDC10, PSMA7, UBN2, INPP4B, DSTN, ANXA2, UBB, CALM1, SH2B1, ZNF714, RPL11,
CD24, NOL8, CHD4, H2AZ2, PTPN3, NHS, MIMS2, COX5B, CDT1, EIF5B, DHX36, FREM2, STARD7, ATG2B, STARD13, CALR, ZNF786, SCD, SEC13, CRTAP, SMCHD1, TUBB, TRIP11, HNRNPC, SHC4,
TNIK, RAN, TUT7, MARK2, FAM120A, MIS18BP1, PHACTR2, DLC1, ARTN, SLC7A2, VEZT, MACROH2A1, APBB2, FNDC3B, IFT43, RBM3, CCDC85B, LY6E, LCOR, TMEM51, TRIM26, KAZN, UBR5, VPS35L, GNAS,
NSUN2, PAPSS2, RPS7, DSCAM, GPAA1, RBM12B, CD81, DYNLL2, VPS51, CYB561, SAMD1, RBBP6, ACTR2, CLTC, MDM4, ZNF217, INO80, PARK7, DSPP, PDIA6, MAP7D3, TBC1D5, HSP90AB1, MDM2, SMARCA5,
RNF115, HMGB1, CCNC, GMDS, MAGI3, PPIA, CASZ1, MBOAT7, THSD4, CLINT1, OAZ1, VEZF1, PPP1R12A, THRAP3, TRIM24, IER5L, TET2, PBRM1, ESR1, SUSD4, RPS2, MECOM, HNRNPA1, INTS2, AGPAT3,
RPL5, RPN2, UBTF, FKBP4, APTX, IDH3G, ARF3, IARS1, APRT, RPL8, ZFP36L1, MRTFA, IMMP2L, XIAP, ASTN2, ZNF430, CSDE1, NSD1, TASP1, RRP1B, NUFIP2, UBQLN1, SRRM2, PSMD12, MAVS,
DDX6, TPD52, GAPDH, SOX4, EMC7, ACTG1, SERPINE1, RPS3A, ST8SIA4, SASH1, NRBP1, PSMD6, STK24, HECW2, PTPN11, MRPL13, SH3BP5, PRR11, ILF2, SMC6, SIMC1, PKIB, CREB3L2, RPS16, OSGIN2,
RAD23A, RCOR1, MLEC, COMMD1, HMGN1, SH3GLB2, MYO5A, RPL7A, UBXN7, LRMDA, PARN, DDX46, ZBTB7A, SUPT4H1, CLASP2, BAZ1B, HADHA, SMAD2, NPR2, REST, LDLRAD4, GOLGA8B, AIF1L, TTC3, NIN,
WIPF1, YY1, FNBP1, RAB21, HEATR6, MCM4, HDLBP, VAV2, JARID2, SETD5, RACK1, HP1BP3, ENO1, ST14, HMGB2, ZMYM4, NCOA6, SKAP2, PRP4K, RNF103-CHMP3, IRS1, RABGAP1L, ARLN, FBXO21, ATRX,
HECTD2, PLIN3, HECTD4, DFFA, CD63, NLN, ADD1, CS, COL18A1, LRIF1, PSPC1, HNRNPU, RSL1D1, FOXK2, MTDH, ZNF629, DCAF7, PMEPA1, MARK3, SLC12A2, TMSB4X, TMBIM6, RAD21, PURB, SPTSSB,
EVL, HNRNPAB, STMN1, BSG, RNF167, COBLL1, CNOT4, DNAAF5, TOB1, HGS, PPP1CB, CREBBP, POTEF, IER2, TOGARAM1, MPP7, PCBD2, LRRC58, GPATCH2, ANP32B, GATA3, UBE2Z, NUP210, ABL2, ASAP2,
UBE2H, SEC22A, CCNK, GMPS, ARFGEF3, TTC28, DDX24, NCAM2, SNRPB, PCED1B, NDUFV1, NOC2L, CDV3, FYCO1, EEF1D, TM9SF4, UBL4A, ABAT, CTCF, HSP90B1, COX4I1, GANAB, RPL29, SBF2, PRKDC,
SLC7A1, SDC1, SGPL1, MNAT1, ELP6, SKA2, TMEM150C, PRKCA, SPIDR, SLC11A2, RO60, DRAP1, SRSF4, TPR, RB1CC1, BRD10, AIG1, LRP1B, SH3RF1, EML4, WWC2, SLC9A7, SF1, HIPK1, SND1,
TYW1B, TYW1, BIRC6, ZMYND8, CDC42BPA, DSTYK, TK1, NRAS, HECTD1, PPP6R3, GREB1, FNDC3A, TYK2, RPL35, NIPBL, PPP4R3B, PLEC, ANKRD11, WDPCP, MAP3K2, PDS5A, ROBO1, YWHAZ, BRD3, HSF1,
MYBL2, CEP192, THADA, LONP2, PPP1R10, ANK3, FOXO3, NRP1, PARP4, LATS2, MARCHF6, PABPC1, LRRC59, ATP6V1G1, PTDSS1, PIP5K1A, SAP18, CLIP1, SLC23A1, PTK2, CCND3, SLC25A2, ESCO1, TPST1, PTPRK,
ATP2B1, GPRC5A, EEF2, DNAJC15, PRSS23, PUM2, LARP1, EIF4G1, UBN1, RAB1B, ZNF83, SPRED2, PCNX2, SMIM14, POMT2, BMP7, AMZ1, SUSD6, XRCC5, CADM1, ILRUN, CDK13, KAT6B, SF3B2, TTF2,
CHD6, KRT18, DNASE2, ZC3H7A, KRT19, HCFC1, NEBL, SERF2, RPS8, RPS20, TUBA1B, RPL6, PTBP3, KPNA6, UGDH, CBX1, TUBA1A, PRRC2C, EIF3A, TGOLN2, ARHGAP32, ZNF644, RPL10A, FBXO11, AFF4

Down-regulated or lower (499):
RAD51B, MYO5C, RPL18, USP53, RPL28, POLR2A, PAFAH1B1, PRPF40A, PDCD4, RERE, FANCI, LGR4, NSD2, SEC24D, UBE2E1, SDK1, RGS6, FAF1, RTN4RL1, ATP11C, SLC25A25, PATJ, SEL1L, DENND1A, ADARB1,
PGRMC2, ZNFX1, GNPTAB, TPD52L1, SOS2, GON4L, RPL23A, SNX4, IGFBP4, BRIP1, DNPEP, CRTC1, RAB10, PLCB1, GPHRA, PPP1R13B, AP3D1, TJP1, BCL2, MAML3, MSL2, HPS1, CCNF, TCF12, DPEP2,
NRCAM, ZNF12, PLXNB2, SLC6A14, SCARB2, MBTD1, ZNRF3, ABHD3, NT5C2, IGFBP5, WDR48, ATF7IP, FARS2, CDK17, EIF3D, CYP1B1, CEP295, GPC6, CAMSAP2, CELSR1, PEX14, ESRP1, PDE8A, FLNB, RAB3IP,
TMEM87B, STIM2, ATG7, OLA1, STAT2, SIPA1L1, CEP350, BZW2, TENM3, RAD18, ATP6AP1, FBXO42, RERG, GRB2, COG5, PCLO, BMPR2, NCOA5, UBR3, HLA-A, MIA3, STT3B, RPL30, ABCC3, DIAPH1,
USP3, SPAG9, NCOA2, PDXDC1, HGSNAT, EHD1, BTBD2, ABI2, ATP13A2, DNAJB6, ZFHX3, RUVBL1, TCP1, FRYL, ADAR, MGAT5, MRPL48, ARRB1, WDR12, RPS6KB1, SPINT2, EPHA4, GULP1, P4HB, PRKCZ,
TENT2, CRTC3, TOP2B, ESYT2, CNKSR3, RAB11FIP3, ABCA12, TANC2, TBC1D9, NCOA3, CHLSN, USP8, CHD9, PERP, RBM6, NSMCE2, GLYR1, GOLPH3L, NEK7, EEA1, MAN2A1, VGLL4, ZNF638, IST1, ISG15,
CFAP44, RDX, PUM1, KDM6A, KRT8, ARID5B, KIAA1958, NUMB, JMJD1C, JPT1, PLEKHA5, TMOD3, GPATCH2L, LIMK2, ZNF609, SLC24A3, MKI67, GTF3C2, ZZZ3, RBM15, UBR2, KIF11, LSR, CCDC47, KIAA1671,
PIK3CB, HLTF, NPDC1, TYW5, AKAP8, RNASEK, PLEKHA7, RNGTT, KANSL1, GFRA1, ZHX2, TUSC3, SMG5, AKAP13, EEIG2, MAN1A1, KDELR2, ECE1, SMURF2, TAPBP, AHCYL2, GSPT1, AGR2, LGALS3BP, ACACA,
N4BP2L2, NXNL2, PLXDC2, TMPRSS4, CERS6, XRCC1, RYK, MTCL2, ITPRID2, TMEM164, SLC38A10, UACA, COX6A1, MYO16, RPS5, EIF3G, CLSTN2, MCM3AP, CLIC4, DDHD1, STX5, TCF7L1, ACTR10, VPS13B, SPPL3,
MLLT3, CATSPERG, ALCAM, EEF1A2, SLC25A43, PTPRA, BCAS4, SESTD1, RPRD1B, RRP15, ABCC5, APOLD1, CDKAL1, SLC27A2, MPG, RHPN2, EIF4G3, PHF21A, FZR1, EZH2, MGP, LLGL2, ETFA, ARMC9, MMS19,
NCKAP5, NUP153, TMED3, XPO4, FRMD5, TNPO1, LGALS12, MLPH, LRBA, ACTN4, RPS14, RAP1B, IGF1R, IFITM3, PPM1D, RANBP9, BCAS3, SREBF2, STK38, OXR1, SENP5, CD9, ST8SIA6, SLX4IP, TAMM41,
SPOPL, PARP14, PLEKHA6, IGSF3, B2M, NCOA1, PIBF1, SUPT6H, COX6C, FXYD3, DPM1, IFI27, TCF7L2, TOR1AIP2, XRN2, SEPTIN6, ARHGAP24, PRLR, SENP6, SYNE2, AP1B1, NRG3, TUBD1, RALGAPA2, ATP6V0E1,
RPS15, CELF1, TARBP1, KCNK6, INTS7, HIVEP3, GNA12, FKBP5, CDH18, GFPT1, SCAMP2, ELOVL6, RPS6KA5, SLC27A4, PSEN1, KPNA1, CD58, SLC30A7, DIDO1, XRCC6, LRRFIP2, MAML2, VAPB, SPTLC2, ASPM,
GPATCH8, KYNU, PLD3, UBE2B, FNBP4, LNX2, ADIPOR2, MIDEAS, HS6ST3, FOXP1, UBTD2, NECAB1, CYFIP1, FAM222B, SUMF1, DOCK1, FOXA1, RAB22A, TOP6BL, BST2, LOC112694756, VMP1, TRPM7, DLGAP3, DDX17,
DENND4C, HS6ST1, SMYD3, HERC6, KDM2A, APOD, BRF1, NPAS3, RBM4B, PACS1, SNX3, FBXW4, VCL, FUT8, LSM14A, PAWR, USP32, CDYL2, SERPINA3, NARS2, ESD, CHEK2, TPRA1, DENR, DCPH1,
REV1, BRCA1, SUMO2, MALRD1, SEC11A, PACSIN2, PNKD, TANC1, ZNF718, TLK1, AKAP9, MYH9, STARD10, DIP2C, CD44, ZNF710, BCAS1, HACD3, SYTL4, NRDC, PARP9, PSD3, GPR107, ICA1, MZT2A,
PTPRF, WWP1, ZRANB3, NHP2, SRGAP1, SNRPD2, SYTL2, CIP2A, ARL15, FHIP1A, TLK2, RPN1, R3HDM1, ITSN1, TSC22D1, SULF2, NOP58, ELAPOR1, NTN1, ANXA4, KIF23, NUP58, PHC3, TAF15, LPP,
DDB2, HELZ2, PTRH2, RRP36, CHURC1, MACROD2, RSF1, GOLGA4, TAOK1, KIF1B, STAT1, DCDC2, AGAP1, RBM39, CAMKMT, DHX15, ATM, ANKIB1, COL4A5, GNGT1, ADAM9, ANKRD13C, RPRD2, SFI1, DHX57,
PITPNB, OAS3, WIPF2, TRIM37, LMTK2, IFI6, PHYKPL, ZIC1, ELOF1, NFAT5, NAA25, MLLT10, PPP2R5E, WWOX, CENPE, RPS9, BCL9L, DENND1B, HMGCS1, RPS21, MBTPS1, PMP22, RIGI, EIF2AK2, EXOC4,
UBE4B, XPO7, SESN2, NDUFS1, MLXIP, TMEM184C, TMCC1, RREB1, SENP7, ZFR, TSEN54, NEDD4L, GLI3, PITPNC1, IPO5, DIAPH3, SGMS1, LYPD6B, ATAD2, EMP2, RASSF8, PARD3, PARD6B, TCF25
